Organism: Homo sapiens
Source: Harmonizome dataset CMAP Signatures of Differentially Expressed Genes for Small Molecules
Set type: small molecule perturbation
Association: gene-small molecule associations by differential expression of gene following small molecule perturbation
Measurement: gene expression by microarray

Increased expression (100):
SRSF7, NUP62CL, KLRG1, SS18, NCOR2, STAG3, KCTD13, TNFSF9, PDLIM7, CYP3A5, ZNF573, NUMA1, MED9, HOXB7, HERC6, CDK13, SMAD6, USB1, CPLANE1, INA, ODF2, SPDEF, USP46, MYOF, SPTLC2,
ALG12, CLUHP3, EDA, TMEM63A, APBB1, MIA2, RAB25, FGL1, AP3D1, LIMK2, PASK, PAQR6, OR2B6, FEZ2, SLC17A2, ESR1, SRPX2, PPP1R1A, CD58, CLCN7, B3GNT3, CALML4, MAPK11, SCN10A, TRAF2,
MYBPC3, DCAF11, ACBD4, CSNK1E, INPP5J, BLTP1, ABCC3, CACTIN, CDKN1C, HOXB2, HOXA1, CCDC28B, ARHGEF12, CNOT4, PALM, CALD1, HCFC1, SYK, ADGRL1, GLYR1, IGHG1, SPRR1B, CABYR, ZBTB22, TACC1,
F13A1, ZNF529, TREX1, NBR2, MXRA8, ZNF484, HSD17B8, LDB1, RABGAP1L, SH2B1, CHRNA6, CROCC, BTN3A1, ACVR1B, PIDD1, STBD1, OSBP2, SKAP1, OPA3, PER1, HYMAI, PPP1R3D, MUC3A, PITX1, PCNX2

Decreased expression (99):
- AAAS (aladin WD repeat nucleoporin)
- ACIN1 (apoptotic chromatin condensation inducer 1)
- ADGRG2 (adhesion G protein-coupled receptor G2)
- BAG4 (BAG cochaperone 4)
- BATF3 (basic leucine zipper ATF-like transcription factor 3)
- BEX1 (brain expressed X-linked 1)
- BTBD2 (BTB domain containing 2)
- C1R (complement C1r)
- CEP97 (centrosomal protein 97)
- CHST8 (carbohydrate sulfotransferase 8)
- CLASP1 (cytoplasmic linker associated protein 1)
- CLEC2B (C-type lectin domain family 2 member B)
- CLIP4 (CAP-Gly domain containing linker protein family member 4)
- CNNM4 (cyclin and CBS domain divalent metal cation transport mediator 4)
- CORT (cortistatin)
- DIP2A (DIP2 acetate--CoA ligase A)
- DLEU2 (deleted in lymphocytic leukemia 2)
- DNAJB2 (DnaJ heat shock protein family (Hsp40) member B2)
- DYRK4 (dual specificity tyrosine phosphorylation regulated kinase 4)
- EIF2AK3 (eukaryotic translation initiation factor 2 alpha kinase 3)
- ERMAP (erythroblast membrane associated protein (Scianna blood group))
- FAM53B (family with sequence similarity 53 member B)
- FAN1 (FANCD2 and FANCI associated nuclease 1)
- FEM1C (fem-1 homolog C)
- GIT1 (GIT ArfGAP 1)
- GLCE (glucuronic acid epimerase)
- HDAC5 (histone deacetylase 5)
- HDAC9 (histone deacetylase 9)
- HMOX1 (heme oxygenase 1)
- HOXC13 (homeobox C13)
- HYI (hydroxypyruvate isomerase (putative))
- IL4R (interleukin 4 receptor)
- JCAD (junctional cadherin 5 associated)
- JHY (junctional cadherin complex regulator)
- JUNB (JunB proto-oncogene, AP-1 transcription factor subunit)
- KDM5C (lysine demethylase 5C)
- KIAA0232 (KIAA0232)
- KIAA0894
- KIZ (kizuna centrosomal protein)
- LIMS2 (LIM zinc finger domain containing 2)
- LRIG2 (leucine rich repeats and immunoglobulin like domains 2)
- LRP5L (LDL receptor related protein 5 like (pseudogene))
- MBTPS2 (membrane bound transcription factor peptidase, site 2)
- MEIS3P1 (Meis homeobox 3 pseudogene 1)
- METTL25B (methyltransferase like 25B)
- MFSD12 (major facilitator superfamily domain containing 12)
- MKLN1 (muskelin 1)
- MOGS (mannosyl-oligosaccharide glucosidase)
- MRM1 (mitochondrial rRNA methyltransferase 1)
- MRPL41 (mitochondrial ribosomal protein L41)
- MTERF4 (mitochondrial transcription termination factor 4)
- MUL1 (mitochondrial E3 ubiquitin protein ligase 1)
- MYL9 (myosin light chain 9)
- NAXD (NAD(P)HX dehydratase)
- NCS1 (neuronal calcium sensor 1)
- NECTIN2 (nectin cell adhesion molecule 2)
- NHEJ1 (non-homologous end joining factor 1)
- NINL (ninein like)
- NME3 (NME/NM23 nucleoside diphosphate kinase 3)
- NT5C (5', 3'-nucleotidase, cytosolic)
- NXPH4 (neurexophilin 4)
- PLEKHO2 (pleckstrin homology domain containing O2)
- POLR2J2 (RNA polymerase II subunit J2)
- POLR3D (RNA polymerase III subunit D)
- POMT2 (protein O-mannosyltransferase 2)
- PRELID3A (PRELI domain containing 3A)
- PRMT7 (protein arginine methyltransferase 7)
- PRPH (peripherin)
- PTDSS2 (phosphatidylserine synthase 2)
- PTPRM (protein tyrosine phosphatase receptor type M)
- PTTG3P (pituitary tumor-transforming 3, pseudogene)
- RBM47 (RNA binding motif protein 47)
- RNF146 (ring finger protein 146)
- S100A14 (S100 calcium binding protein A14)
- SH2D4A (SH2 domain containing 4A)
- SIRT2 (sirtuin 2)
- SLC25A23 (solute carrier family 25 member 23)
- SLC35F6 (solute carrier family 35 member F6)
- SLC46A3 (solute carrier family 46 member 3)
- SND1-IT1 (SND1 intronic transcript 1)
- STX1A (syntaxin 1A)
- STX5 (syntaxin 5)
- TAGLN3 (transgelin 3)
- THG1L (tRNA-histidine guanylyltransferase 1 like)
- TMEM132A (transmembrane protein 132A)
- TMEM242 (transmembrane protein 242)
- TRIM9 (tripartite motif containing 9)
- UBXN6 (UBX domain protein 6)
- USP21 (ubiquitin specific peptidase 21)
- WDR46 (WD repeat domain 46)
- WDR91 (WD repeat domain 91)
- XK (X-linked Kx blood group antigen, Kell and VPS13A binding protein)
- XPNPEP3 (X-prolyl aminopeptidase 3)
- ZFHX3 (zinc finger homeobox 3)
- ZFP36 (ZFP36 zinc finger CCCH-type)
- ZNF253 (zinc finger protein 253)
- ZNF33B (zinc finger protein 33B)
- ZNF747 (zinc finger protein 747)
- ZNF767P (zinc finger family member 767, pseudogene)

Gene list: procaine-6329
